Organism: Rattus norvegicus
Source: Enrichr library DrugMatrix
Set type: genes differentially expressed in rat or human cells and tissues after a compound
Resource: https://ntp.niehs.nih.gov/drugmatrix/

Up-regulated or higher (212):
Abcc1, Abcc2, Abi1, Acadm, Acads, Adm, Adora1, Adora3, Agt, Ahcy, Akr1c14, Anp32a, Apoc1, Arl6ip5, Atp2b1, Atp5f1a, Baat, Brd2, Btg2, C13h1orf115, C17h6orf62-ps1, C3, C9, Canx, Capn15,
Ccng1, Cdv3l1, Cfi, Cfl1, Chd4, Chst10, Churc1, Cideb, Clcn1, Cnot8, Col18a1, Col5a3, Comt, Copb2, Cops6, Copz1, Cox17, Cp, Creg1, Csad, Csde1, Cxcl11, Cxcl9, Cxxc5, Cyp1a2,
Cyp2a2, Cyp2c6, Cyp3a23-3a1, Dapk1, Ddi2, Ddx24, Dgat2, Dio3, Dnajb9, Dnajc3, Dnase2b, Dus1l, Eef1b2, Eef2, Eif3a, Eif3h, Eif4a1, Esd, F5, Fads1, Fam111a, Fam162a, Farsb, Fgb, Fmo5,
Gask1b, Gc, Gclc, Gclm, Gda, Gldc, Glod5, Glul, Glyatl2, Gnai3, Golga7, Grn, Gstp1, Gstt3, Havcr1, Hcfc1r1, Hmga2, Hmox1, Hnrnpf, Hp, Hrg, HSD3B, Hspa5, Hspa8, Hspb8,
Ibsp, Il6st, Insig2, Isca2, Itgb1, Itih4, Kcna2, Kdelr1, Kdm5b, Khk, Klf6, Kmt2b, Lamp1, Lamp2, Lcn2, Ldhal1, Lsr, Lurap1l, Mag, Map2k5, Med1, Mgat3, Mgst1, Mpnd, Mpp1,
Msmo1, Mterf4, Nf1, Nfib, Nlgn2, Npc2, Nt5e, Oser1, Ostf1, P2rx7, P4ha1, Pabir1, Pah, Pbld1, Pelo, Pgk1, Pgrmc1, Pigr, Pklr, Plg, Plpp3, Pls3, Pon1, Popdc2, Ppp3ca,
Prelid1, Prph, Psma4, Psmb10, Psmb3, Psmb7, Psmd4, Psme4, Ptpn21, Pts, Resf1, Rhoa, Rnf10, Rpl12, Rpl23, Rpl6, Rps15, Sars1, Selenbp1, Selenop, Serp1, Serpina3c, Serpina3m, Serpina3n, Serping1,
Sert1, Skap2, Slc17a5, Slc22a1, Slc22a18, Slc2a2, Slc35f5, Slc38a3, Slc40a1, Slc4a4, Smad5, Sod2, Sorbs2, Sox4, Srd5a1, Srrm2, Srsf11, Srsf5, Stat3, Stk38, Tacr1, Tcp1, Tgoln2, Tmem176a, Tnpo3,
Trio, Tubb5, Ube2g2, Ubqln1, Ugdh, Ugp2, Vtn, Wbp1l, Wfdc2, Ybx1, Ywhah, Znrf1

Down-regulated or lower (388):
Nrep Ndufaf8 LOC685548 Col4a5 Ldha Ppa1 Usp14 Eif4e2 Tmem9b Bckdhb Apoe C2 Eif2s2 Camk1 Xpo7 Slc25a3 Tgm2 Aldh3a2 Psmg1 Ndufb8 Atp5mc2 Mrpl52 Tspan12 Cuta Cisd1
Pkp2 Mgmt Gpnmb Gpm6a Tprg1l Use1 Brox Polr1h Ndufb11 C1qbp Emc10 Lage3 Tns1 Ube2b Decr1 Dlat Psmd2 Ugt2b15 Gars1 Mmp14 Lmbrd1 Dpp4 Dab2ip Pacc1 Tbca
Ddx42 Tmem222 Micos10 Carhsp1 Ppif Cav1 Jagn1 Puf60 Cdc42 Rnps1 Fhl2 Zfp36l1 Cyp2c22 S100a16 Fbxl5 Ccn2 Bri3 Ninj1 Bsg Higd2a Tmem50a Clu Cox5a Cox14 Snx5
Yipf5 Eif4g2 Dync1i2 Hbs1l Ybx3 Cr1l Klc1 Urah Kmt5c Unc50 Sqor Ovca2 Psmd6 Fkbp11 Sdhd Col4a1 Gnb1 Fnbp4 Pigu Tmem43 Reep6 Nsun2 Mrpl17 Serpina10 Rps19
Rnpep Atp5mc3 Cd14 Mat2b Clns1a Degs1 Tes Bola1 Cyb5a Rheb Cox7a2l Gspt1 Rack1 Slc31a2 Poglut1 Pole4 Apoa2 Arl2bp Tmbim6 Bex3 C1h11orf58 Bzw1 Sft2d2 Alb Mtmr11
Maob Usp33 Cox19 Sub1 Gsta2 Kansl2 Tmed10 Psme1 Selenoh Fez2 Cops9 Nudt21 Dynll1 Fcgrt Ndufa5 Ndufs7 Dpagt1 Ca3 Atp6v1c1 Dot1l Pdlim1 Laptm4b Stmp1 Uqcc2 Cacul1
Ltap1 Agrn Snn Shfl Ddx39a Nme3 Rnls Rpl29 Hspe1 Nap1l4 Plaat3 Pgam1 Cnn3 Slc19a1 Rps20 Pgap6 Plpp2 Polr2g ARD1 Rbm8a Pitpnb Cfap20 Tagln Tubb4b Vps29
Ciapin1 Mrpl28 Plin3 Mpc1 Xylb Rbis Nme1 Osbpl9 Itm2c Cox7b Macroh2a1 Wdr1 Rab5if Zdhhc16 Polr2c Btf3 Ctsl Gusb Mrps33 Tmem147 Ndufa3 Ndufb5 Sms Mbd3 Fam98a
Echdc2 Rraga Uqcrc2 Cycs LOC120101643 Tle5 Pfdn1 Tspan3 Itpa Immt Psma6 Fkbp1a Ap2m1 Rps17 Commd8 Atp5po Rbm17 Cad Fam120a Tceal9 Hspbp1 Rpl39 Kat2b Rpl21 Tpd52l2
Rps8 RGD1561181 Hmgn3 Guk1 Rnf128 Timm23 Spp2 Dnajc24 Pttg1ip Eif3g Dhrs1 Fundc1 Rps3a Ppp2r1b Cib1 Apoa1 Timm10 Nipsnap3a Acd Ephx1 Psmc5 Pnp Dnaja2 Abhd17c Tagln2
Psme2 Sec11a Jtb Atp6v1f Armc10 Marcksl1 Nedd4 Ssr2 Pecr Rps10 Rbp1 Bcas2 Nfe2l2 Dpm2 Calm2 Gipc1 Serpinb9 Skic8 Cdh17 Atp5pb Ccz1 Mrps30 UGT1A6 Mrps7 Nifk
Myh9 Tmod3 Pfdn5 Prdx2 Il15 Rab11b Hypk Plpbp Prdx4 Papss2 Rrp7a Fip1l1 Psmc1 Sncg Srm Acaa2 Rad23b Wdr83os Urod Kdelr2 Cdc50a Cdipt Acta2 Lyplal1 Gpx2
Cstb Sumo3 Mfge8 Tm4sf4 Nr0b2 Nomo1 Lrrc42 Trappc1 Eif2s1 Timcc Stk10 Pdcd6ip Taldo1 Kgd4 Rpl32 Wdr36 Nme2 Apcs Hprt1 Hmgn1 Arfrp1 Ptpn11 Epcam Gbe1 Acad8
Lypla2 Ilk Mrps12 Mrfap1 Tpt1 Ccl2 Lgals3 Sod1 Rexo2 Acta1 Cavin3 Flna Snrpel1 Atp5f1d Dis3l Grhpr Zfand6 Coa5 Snrnp27 Arhgef7 Rab29 Eif4ebp1 Ckap5 Ube2j2 Ndel1
Azgp1 Rps11 Atg101 Rbpms2 Ctsf Trappc13 Ddx50 Nipsnap1 Ephx2 Atp6ap2 Swi5 Mtarc2 Ebpl Exosc4 Slc38a4 Lsm5 Upb1 Pawr Fbxw5 Nedd8 Akr1a1 Ankrd13c Rpl10 Lmcd1 Yrdc
G3bp2 Dsp Cd63 Acadl Rbpms Gstm1 Itih3 Bud23 Dnttip2 Prdx1 Psmc4 Pon2 Txndc12

Set: Sporidesmin A-0.15 uM in DMSO-Rat-Primary rat hepatocytes-1d
